Gene list: CPC006 MCF7 24H-pp-110-22.2
Species: Homo sapiens
Database: Enrichr library LINCS L1000 Chem Pert
Set type: genes differentially expressed after treatment with a drug or compound
Resource: https://clue.io/

Up-regulated or higher (137):
- CCND2 (cyclin D2)
- ETV2 (ETS variant transcription factor 2)
- GREM2 (gremlin 2, DAN family BMP antagonist)
- GTF3C1 (general transcription factor IIIC subunit 1)
- TCP11L1 (t-complex 11 like 1)
- AOX1 (aldehyde oxidase 1)
- EBP (EBP cholestenol delta-isomerase)
- CASP6 (caspase 6)
- TANC2 (tetratricopeptide repeat, ankyrin repeat and coiled-coil containing 2)
- FOXI1 (forkhead box I1)
- GRM1 (glutamate metabotropic receptor 1)
- SRSF11 (serine and arginine rich splicing factor 11)
- DMRT1 (doublesex and mab-3 related transcription factor 1)
- ARHGAP35 (Rho GTPase activating protein 35)
- ATP6V0C (ATPase H+ transporting V0 subunit c)
- INTS9 (integrator complex subunit 9)
- EXD3 (exonuclease 3'-5' domain containing 3)
- FUBP1 (far upstream element binding protein 1)
- CAPN5 (calpain 5)
- ALDOC (aldolase, fructose-bisphosphate C)
- APMAP (adipocyte plasma membrane associated protein)
- BLCAP (BLCAP apoptosis inducing factor)
- CSNK1A1 (casein kinase 1 alpha 1)
- NR4A3 (nuclear receptor subfamily 4 group A member 3)
- HSPA1L (heat shock protein family A (Hsp70) member 1 like)
- WSB1 (WD repeat and SOCS box containing 1)
- CRYZ (crystallin zeta)
- HLA-DRA (major histocompatibility complex, class II, DR alpha)
- APEX1 (apurinic/apyrimidinic endodeoxyribonuclease 1)
- CLN5 (CLN5 lysosomal BMP synthase)
- CYLD (CYLD lysine 63 deubiquitinase)
- PNP (purine nucleoside phosphorylase)
- ITGB5 (integrin subunit beta 5)
- LSM14A (LSM14A mRNA processing body assembly factor)
- DUSP22 (dual specificity phosphatase 22)
- PWP1 (PWP1 homolog, endonuclein)
- CBX4 (chromobox 4)
- CALD1 (caldesmon 1)
- AKAP13 (A-kinase anchoring protein 13)
- H2BC8 (H2B clustered histone 8)
- EPAS1 (endothelial PAS domain protein 1)
- ESRP1 (epithelial splicing regulatory protein 1)
- HCCS (holocytochrome c synthase)
- ITGB2 (integrin subunit beta 2)
- KLK3 (kallikrein related peptidase 3)
- H2BC4 (H2B clustered histone 4)
- BTN3A2 (butyrophilin subfamily 3 member A2)
- NPRL3 (NPR3 like, GATOR1 complex subunit)
- LHCGR (luteinizing hormone/choriogonadotropin receptor)
- RASGRF1 (Ras protein specific guanine nucleotide releasing factor 1)
- CRH (corticotropin releasing hormone)
- CTAGE11P (CTAGE family member 11, pseudogene)
- ENDOD1 (endonuclease domain containing 1)
- EFCAB11 (EF-hand calcium binding domain 11)
- AQP4 (aquaporin 4)
- APOC1 (apolipoprotein C1)
- NET1 (neuroepithelial cell transforming 1)
- BCL7C (BAF chromatin remodeling complex subunit BCL7C)
- HIC2 (HIC ZBTB transcriptional repressor 2)
- GZMH (granzyme H)
- HNRNPDL (heterogeneous nuclear ribonucleoprotein D like)
- CD3G (CD3 gamma subunit of T-cell receptor complex)
- TBC1D31 (TBC1 domain family member 31)
- GCLC (glutamate-cysteine ligase catalytic subunit)
- CTSL (cathepsin L)
- LMO4 (LIM domain only 4)
- FASTKD2 (FASTK mitochondrial RNA regulator 2)
- AKT1 (AKT serine/threonine kinase 1)
- PDLIM2 (PDZ and LIM domain 2)
- RPS2 (ribosomal protein S2)
- PROS1 (protein S)
- TMEM230 (transmembrane protein 230)
- GSTT4 (glutathione S-transferase theta 4)
- ADAMTS7 (ADAM metallopeptidase with thrombospondin type 1 motif 7)
- NOL3 (nucleolar protein 3)
- DST (dystonin)
- ACTL8 (actin like 8)
- CAV3 (caveolin 3)
- DBP (D-box binding PAR bZIP transcription factor)
- BET1 (Bet1 golgi vesicular membrane trafficking protein)
- ATP2B3 (ATPase plasma membrane Ca2+ transporting 3)
- AGK (acylglycerol kinase)
- ZNF451 (zinc finger protein 451)
- CAV2 (caveolin 2)
- AK2 (adenylate kinase 2)
- ATP2B1 (ATPase plasma membrane Ca2+ transporting 1)
- H3C3 (H3 clustered histone 3)
- KCNK5 (potassium two pore domain channel subfamily K member 5)
- FRS2 (fibroblast growth factor receptor substrate 2)
- UBQLN2 (ubiquilin 2)
- ATXN1 (ataxin 1)
- TAF1A (TATA-box binding protein associated factor, RNA polymerase I subunit A)
- ZNHIT3 (zinc finger HIT-type containing 3)
- AMACR (alpha-methylacyl-CoA racemase)
- NRP1 (neuropilin 1)
- IGLV6-57 (immunoglobulin lambda variable 6-57)
- ATP2A3 (ATPase sarcoplasmic/endoplasmic reticulum Ca2+ transporting 3)
- IER3 (immediate early response 3)
- EPHX2 (epoxide hydrolase 2)
- PLPBP (pyridoxal phosphate binding protein)
- LINC03124 (long independently transcribed non-coding RNA 3124)
- PXMP2 (peroxisomal membrane protein 2)
- IFNGR1 (interferon gamma receptor 1)
- KBTBD2 (kelch repeat and BTB domain containing 2)
- RERGL (RERG like)
- TCTA (T cell leukemia translocation altered)
- DR1 (down-regulator of transcription 1)
- CAPN10 (calpain 10)
- ADCYAP1 (adenylate cyclase activating polypeptide 1)
- ACTL7A (actin like 7A)
- ASCL3 (achaete-scute family bHLH transcription factor 3)
- CERS4 (ceramide synthase 4)
- RHPN1-AS1 (RHPN1 antisense RNA 1)
- FUS (FUS DNA/RNA binding protein)
- PSMB5 (proteasome 20S subunit beta 5)
- BHLHE40 (basic helix-loop-helix family member e40)
- ARHGAP19 (Rho GTPase activating protein 19)
- RAD50 (RAD50 double strand break repair protein)
- SOS2 (SOS Ras/Rho guanine nucleotide exchange factor 2)
- EI24 (EI24 autophagy associated transmembrane protein)
- REEP5 (receptor accessory protein 5)
- GGCX (gamma-glutamyl carboxylase)
- EPOR (erythropoietin receptor)
- ALDH4A1 (aldehyde dehydrogenase 4 family member A1)
- NVL (nuclear VCP like)
- NPHP4 (nephrocystin 4)
- CEP76 (centrosomal protein 76)
- MARS1 (methionyl-tRNA synthetase 1)
- QKI (QKI, KH domain containing RNA binding)
- CCNA2 (cyclin A2)
- CDKN2D (cyclin dependent kinase inhibitor 2D)
- GNAI2 (G protein subunit alpha i2)
- ABI2 (abl interactor 2)
- CAPN1 (calpain 1)
- NRG1 (neuregulin 1)
- CASP10 (caspase 10)
- CAV1 (caveolin 1)

Down-regulated or lower (198):
AAK1, ABCG1, ABHD2, ACOT13, ACTA1, ACTB, ACTR5, ADAM5, ADCK2, ADCY1, ADGRE3, ADRA1A, AGK, ALAD, ALOX12, ALOX12B, ALOX15B, AMD1, AMH, AMZ2, ANKHD1, ANKLE2, ANKRD12, ANKRD36BP2, ANO10,
ANXA3, ANXA5, APAF1, APBB2, APC2, APPBP2, ARHGAP26, ARHGAP29, ARHGDIB, ARHGEF40, ARL1, ARMC8, ARSB, ASB1, ASNS, ATP12A, ATP2B4, ATP5F1C, ATP5MJ, ATP6V0A1, ATP6V1D, ATP8B4, BATF, BBLN, BCAR3,
BCL6, BNC2, BTN3A1, BZW1, C2CD2, CABIN1, CACNA2D1, CADM4, CALR, CCL8, CCNF, CD47, CD84, CD86, CDC123, CDC16, CDC73, CDH18, CDKL5, CEACAM3, CENPA, CEP97, CES3, CETP, CHD9,
CHEK1, CHFR, CHMP6, CHRNA4, CIC, CIITA, CLDN9, CLTA, CNIH1, CNOT4, COL4A6, COL5A1, COX5B, COX6A1, CPNE3, CREBL2, CROCC, CYP2D6, DAXX, DBN1, DEGS1, DFFB, DKC1, DLX4, DNAJC1,
DNAJC9, DRAM1, DSCC1, DTNB, DUSP3, E2F3, EED, EIF4EBP1, EIF4G1, ELMO1, ENOPH1, EPS8L2, ERI2, ESRRA, EXOSC5, FAM215A, FERMT2, FGF18, FKBP15, FKBP6, FNBP1, FOLH1, FRAT1, FRAT2, FUBP1,
FXYD3, GABRG2, GAS7, GDF2, GFI1B, GGTLC2, GIP, GK, GMIP, GMNN, GNAO1, GNAS, GNB3, GORASP2, GPATCH3, GPC4, GPER1, GPLD1, GPM6A, GPR176, GPR25, GPX7, GRIA3, GRK3, GTF2A1,
GTPBP4, GUCA2B, GUCY1A2, H2AC6, H2AC8, H2BC5, H2BC9, HAL, HAMP, HEBP1, HMGCS1, HNRNPC, HROB, ICMT, IL1B, ITGB5, KIFBP, LSR, MAB21L4, MAPK13, MRM2, MROH9, MYL9, NENF, NGRN,
NUSAP1, OXCT1, PRUNE1, PSME2, PTPN21, PTPRC, PTPRK, RNMT, RPN1, RPS6KA1, RRS1, SACK1E, SATB1, STAT5B, TENT4A, TENT5A, TFDP1, TIMM17B, TMEM109, TRAM2, TRAPPC14, WASF3, ZC2HC1C
